Set: LIME1
Species: Homo sapiens
Database: Harmonizome dataset LINCS L1000 CMAP CRISPR Knockout Consensus Signatures
Description: Lck interacting transmembrane adaptor 1. This gene encodes a transmembrane adaptor protein that links the T and B-cell receptor stimulation to downstream signaling pathways via its association with the Src family kinases Lck and Lyn, respectively. Alternative splicing of this gene results in multiple transcript variants. [provided by RefSeq, Mar 2015] (NCBI Entrez Gene Database, 54923)
Link: https://ncbi.nlm.nih.gov/gene/54923
Set type: gene perturbation
Association: gene-gene associations by differential expression of gene A following perturbation of gene B
Measurement: gene expression by L1000 assay

Increased expression (249):
IFI27, APOD, HSPA1A, IFI44L, MYBPC1, NOTCH2NLA, MX1, ISG15, XIC, GNAS, HSPB8, TNFRSF10B, OAS1, TNFSF10, IFI6, MBD1, IER5, IFIT1, TGM2, TNNT1, KLHL41, RTN2, IRS2, SYNM, OAS3,
TCIM, MAGEA3, COG7, IFI44, MGLL, RGS1, XAF1, TSPYL5, HERC6, OAS2, TNNC1, KRT7, OXTR, HMOX1, MSLN, TENT5A, PDLIM5, ANXA3, CYP4B1, MT1X, RRAGA, UBR4, HTATIP2, BCHE, TTN,
MT1M, NFIB, DYNLL1, MT1E, SCGB2A2, AKAP9, CKM, DST, MPDZ, USP18, PROM1, NXN, CSRP2, HERC5, MAGEA12, GABRP, OFD1, AKR1C2, ELAPOR1, INPP4B, SMPX, IFIT3, SAMD4A, NRCAM, SMC1A,
SCUBE2, RBMS1, MYH3, LAMC2, DKK1, HMBOX1, SCGB2A1, IGF2BP3, MX2, SASH1, GOLGA8A, ARPC1B, SLC19A2, WIF1, CDKN1A, MTUS1, NUDT9, SIX1, HSPH1, WASHC4, PLK2, ANKRD11, NPIPA1, TIMP3, MLPH,
TTC17, DUSP4, CEBPB, CD163, ISLR, ARHGEF7, TFAP2C, USP9X, ADAR, PSME4, ABCA1, FXR1, MPPED2, ELF5, KRT14, ZKSCAN1, NNMT, USP47, GDF15, SIK1, SLC24A3, MSX1, ANO1, AKAP8L, ACTA1,
PLXNA1, TNNC2, UCP2, IRF7, CRK, WASL, BCL3, C1QB, DNAJC2, SP100, CSRP3, LAMC1, KLHL24, IRF9, SMURF2, MYL1, MSMB, NPIPB3, GAREM1, TACC2, ISG20, RBM34, GREB1, RABEP2, TES,
STX16, MYOZ2, DES, HOMER1, CEP350, DNAJB2, TNNI2, RUNX3, AGTR1, EGR1, MAP9, UTP14A, ARL4A, ABCG1, GOLGB1, WDR45, ELF4, AKR1B1, CAPN3, CACNA1D, TRIP6, FKBP11, PKD1P1, ZNF512B, ZMAT3,
SETD5, TNFAIP3, NEAT1, GOLGA8H, LAMB1, RSAD2, MVP, HPGD, MYC, ABCA5, WBP4, PLPP1, EFHC1, ATF3, SPRED2, LGALS3BP, HECA, RET, MICAL1, PDZD2, MYL2, NBPF10, SNAPC1, ZNF394, TULP3,
GSDME, CRYAB, RBM26, HSP90AA1, TPM3, PLA2G4C, TPBG, PABPC4, MAGED2, FAM50A, MACF1, DMD, PENK, FIS1, TNNI1, KLC1, KLHDC10, JMJD1C, ZC3HAV1, CEMIP2, LDB3, SLIT2, NPY1R, LAMP1, RND3,
CHRNA1, CTH, WIPI1, RRAD, GUSB, CHTOP, LRRFIP1, C14orf132, TAOK3, PARP12, CROCCP2, RIGI, NAP1L1, RUFY2, MAST4, PLEKHA5, DPT, IGF1R, ENTREP1, SPOCK1, ADAMTS5, EDNRA, FNBP4, ZNF160

Decreased expression (249):
SSBP2 SELENOP CA2 MAP7 LYZ ADM S100A8 MMP12 JCHAIN S100A7 PRKAR2B HBB CSTA DCK SERPINE2 NTS PDZK1IP1 PI3 CPE PRDX2 SPTSSA FCER1A GATM FST CYB5A
IMPA2 RPS4Y1 LGALS2 PAK1 SPINT2 CDH3 CRLF1 BCL11A RRS1 S100A9 PRKACB SLC16A1 RCAN2 SPRR1B LGALS13 SPRR1A COXFA4L2 EAPP INSIG1 TMT1A ACAT2 PITX1 RPA3 VSNL1 ZBTB18
KRT19 DPYSL3 GREM1 RARRES2 NHERF1 MDFIC RAB25 MAT2B BMP4 POLE2 SSBP3 NMU CALML3 DCXR COL1A2 CD52 CD200 GSTT1 GCA NRGN NDRG1 CNTNAP2 ARMC1 P3H2 DHCR24
MAL CA9 CA12 CLCA1 AKR1B10 SPRR3 OLFM4 SELENBP1 BEX4 FGFR3 CTNNB1 AEBP1 MZB1 CTNNAL1 SLC6A8 EIF5A PPBP CAPZA2 EGLN3 NREP EIF1AY ID4 DUOX2 RCN2 SLC4A4
TBL1XR1 AUTS2 RAD23B CCNA2 ANKS1B UCHL1 GALNT3 GAL SEC23A TMEM14B HS2ST1 CAMK2N1 AK4 NELL2 HK2 FRZB NRN1 ADH5 GSTM3 UGT2B17 TOX3 ACADM HNRNPL RALB PSMB3
IL2RG TPSAB1 ACO1 SSX2IP HSD11B2 ESRP1 KRT6B RAB20 ALDOA FGL2 DHRS11 DLGAP5 SST KDM5D CLTB BSG AURKB RPS5 PTGS2 SNRNP40 CRYZ SV2A ACTB SLC39A8 HBD
REG1A CCNB1 SRP9 CHKB COMMD10 LMNB1 CEACAM7 POLB CHI3L1 SPRR2B FAM162A MSMO1 TPM4 PLXNC1 EPHA1 SET NDUFB6 TMEM14A PF4 ARNT2 PDP1 CALR CLEC10A PPA2 PLA2G4A
HPRT1 IGFBP2 CYP26A1 CARHSP1 LGALS4 AMD1 APOO STMN2 CASP2 RUVBL1 WNT5A CRYM TCL1A MAP3K5 DHCR7 BIRC5 PLEKHF2 CLEC2B COMP NDUFB5 MARCKSL1 ALDH2 MGAM CALB2 TFDP1
SDHD FAM3C MMD CDH1 IGFBP5 CAMP IDH2 CLC FCN1 MXRA8 PEX2 SELENOF NQO2 ME2 SLC4A1 SIRT3 DHFR FUT8 RANBP1 SPON1 CD27 AHSP LTBP1 NUDT21 POU2AF1
DHRS3 GUCY2C CNN2 NPM3 FERMT1 KRCC1 CDC20 SERPINI1 BEX1 PDIA3 SELENOT SERPINA1 KLHDC8A AKR7A3 APOBEC3A PAX6 ENC1 ZNF395 TMEM38B ANPEP IFRD2 HMBS BLNK SLAMF7
